Gene set: CPC006 A375 6H-np-001236-40.0
Species: Homo sapiens
Database: Enrichr library LINCS L1000 Chem Pert
Set type: genes differentially expressed after treatment with a drug or compound
Resource: https://clue.io/

Up-regulated or higher (7):
ADH5 COPZ2 CRYGC FSD1 IGHM PTK2B WASHC3

Down-regulated or lower (13):
ABHD2, AFF1, ATP2B1, C6orf62, CDH17, CIB2, FDFT1, HLA-DMA, LINC01565, PUM2, RAC2, SMNDC1, XBP1
